Set: Omeprazole_SW 1088
Species: Homo sapiens
Database: Harmonizome dataset Tahoe Therapeutics Tahoe 100M Perturbation Atlas
Description: Omeprazole perturbation in SW 1088 cell line (Tahoe Therapeutics)
Set type: drug perturbation
Association: gene-drug perturbation associations by differential expression of gene following drug perturbation
Measurement: gene expression by RNA-seq

Increased expression (100):
- COL6A3 (collagen type VI alpha 3 chain)
- IGFBP3 (insulin like growth factor binding protein 3)
- HSP90B1 (heat shock protein 90 beta family member 1)
- FN1 (fibronectin 1)
- F3 (coagulation factor III, tissue factor)
- VIM (vimentin)
- B2M (beta-2-microglobulin)
- GAPDH (glyceraldehyde-3-phosphate dehydrogenase)
- PDIA3 (protein disulfide isomerase family A member 3)
- ERRFI1 (ERBB receptor feedback inhibitor 1)
- SERPINE1 (serpin family E member 1)
- HYCC1 (hyccin PI4KA lipid kinase complex subunit 1)
- STC1 (stanniocalcin 1)
- SPARC (secreted protein acidic and cysteine rich)
- MYH9 (myosin heavy chain 9)
- TIMP3 (TIMP metallopeptidase inhibitor 3)
- CALR (calreticulin)
- ANXA2 (annexin A2)
- MAP1B (microtubule associated protein 1B)
- ARRDC3 (arrestin domain containing 3)
- P4HA1 (prolyl 4-hydroxylase subunit alpha 1)
- PLOD2 (procollagen-lysine,2-oxoglutarate 5-dioxygenase 2)
- HSPA5 (heat shock protein family A (Hsp70) member 5)
- CXCL8 (C-X-C motif chemokine ligand 8)
- ANXA5 (annexin A5)
- NDRG1 (N-myc downstream regulated 1)
- CD44 (CD44 molecule (IN blood group))
- SERPINE2 (serpin family E member 2)
- FNDC3B (fibronectin type III domain containing 3B)
- VEGFA (vascular endothelial growth factor A)
- ELL2 (elongation factor for RNA polymerase II 2)
- CALU (calumenin)
- LOXL2 (lysyl oxidase like 2)
- ENO1 (enolase 1)
- COL5A1 (collagen type V alpha 1 chain)
- PDIA6 (protein disulfide isomerase family A member 6)
- SEC31A (SEC31 homolog A, COPII component)
- TRA2A (transformer 2 alpha homolog)
- VEGFC (vascular endothelial growth factor C)
- ITGA2 (integrin subunit alpha 2)
- P4HA2 (prolyl 4-hydroxylase subunit alpha 2)
- TENT5A (terminal nucleotidyltransferase 5A)
- KCNMA1 (potassium calcium-activated channel subfamily M alpha 1)
- ERO1A (endoplasmic reticulum oxidoreductase 1 alpha)
- PDIA4 (protein disulfide isomerase family A member 4)
- NRXN3 (neurexin 3)
- LDHA (lactate dehydrogenase A)
- PRSS23 (serine protease 23)
- GOLGA4 (golgin A4)
- PRKCA (protein kinase C alpha)
- LOX (lysyl oxidase)
- AKAP9 (A-kinase anchoring protein 9)
- NAMPT (nicotinamide phosphoribosyltransferase)
- CANX (calnexin)
- TMEM158 (transmembrane protein 158)
- SPTBN1 (spectrin beta, non-erythrocytic 1)
- HOOK2 (hook microtubule tethering protein 2)
- TNS3 (tensin 3)
- LMAN1 (lectin, mannose binding 1)
- PRELID2 (PRELI domain containing 2)
- ITGB1 (integrin subunit beta 1)
- HILPDA (hypoxia inducible lipid droplet associated)
- HDLBP (high density lipoprotein binding protein)
- RBFOX2 (RNA binding fox-1 homolog 2)
- AGAP1 (ArfGAP with GTPase domain, ankyrin repeat and PH domain 1)
- CALM2 (calmodulin 2)
- GBE1 (1,4-alpha-glucan branching enzyme 1)
- PGK1 (phosphoglycerate kinase 1)
- P4HB (prolyl 4-hydroxylase subunit beta)
- UBC (ubiquitin C)
- PKM (pyruvate kinase M1/2)
- ANXA1 (annexin A1)
- TRIO (trio Rho guanine nucleotide exchange factor)
- EGFR (epidermal growth factor receptor)
- NAV1 (neuron navigator 1)
- HLA-C (major histocompatibility complex, class I, C)
- XPO1 (exportin 1)
- DDX1 (DEAD-box helicase 1)
- CALD1 (caldesmon 1)
- COL7A1 (collagen type VII alpha 1 chain)
- FMNL2 (formin like 2)
- PTGES2 (prostaglandin E synthase 2)
- ADM (adrenomedullin)
- TNKS (tankyrase)
- TGFBI (transforming growth factor beta induced)
- ZSWIM6 (zinc finger SWIM-type containing 6)
- ZNF395 (zinc finger protein 395)
- SEPTIN9 (septin 9)
- VCL (vinculin)
- SEMA5A (semaphorin 5A)
- MKLN1 (muskelin 1)
- CLTC (clathrin heavy chain)
- ZKSCAN1 (zinc finger with KRAB and SCAN domains 1)
- LRRFIP1 (LRR binding FLII interacting protein 1)
- NBAS (NBAS subunit of NRZ tethering complex)
- SND1 (staphylococcal nuclease and tudor domain containing 1)
- PSD3 (pleckstrin and Sec7 domain containing 3)
- TNIP1 (TNFAIP3 interacting protein 1)
- RRBP1 (ribosome binding protein 1)
- ANKRD17 (ankyrin repeat domain 17)

Decreased expression (100):
- MT2A (metallothionein 2A)
- PTMA (prothymosin alpha)
- TPT1 (tumor protein, translationally-controlled 1)
- ROBO2 (roundabout guidance receptor 2)
- RPL37A (ribosomal protein L37a)
- RPS3 (ribosomal protein S3)
- RPS17 (ribosomal protein S17)
- RPL19 (ribosomal protein L19)
- CD55 (CD55 molecule (Cromer blood group))
- RPL34 (ribosomal protein L34)
- S100A6 (S100 calcium binding protein A6)
- RPS5 (ribosomal protein S5)
- RACK1 (receptor for activated C kinase 1)
- LOC102724023 (glutamine amidotransferase class 1 domain containing 3B)
- RPS13 (ribosomal protein S13)
- RPL26 (ribosomal protein L26)
- RPS25 (ribosomal protein S25)
- RPS12 (ribosomal protein S12)
- RPL5 (ribosomal protein L5)
- NKD1 (NKD inhibitor of Wnt signaling pathway 1)
- HSD17B12 (hydroxysteroid 17-beta dehydrogenase 12)
- ARID4B (AT-rich interaction domain 4B)
- SMURF1 (SMAD specific E3 ubiquitin protein ligase 1)
- EPS8 (EGFR pathway substrate 8, signaling adaptor)
- ELF2 (E74 like ETS transcription factor 2)
- CTR9 (CTR9 component of Paf1/RNA polymerase II complex)
- GNAS (GNAS complex locus)
- RSAD2 (radical S-adenosyl methionine domain containing 2)
- GMDS (GDP-mannose 4,6-dehydratase)
- LUC7L3 (LUC7 like 3 pre-mRNA splicing factor)
- ADGRL2 (adhesion G protein-coupled receptor L2)
- ZC3H15 (zinc finger CCCH-type containing 15)
- RPLP2 (ribosomal protein lateral stalk subunit P2)
- HSP90AA1 (heat shock protein 90 alpha family class A member 1)
- CLU (clusterin)
- IER3 (immediate early response 3)
- TAS2R14 (taste 2 receptor member 14)
- KBTBD2 (kelch repeat and BTB domain containing 2)
- ZC3H13 (zinc finger CCCH-type containing 13)
- UQCRQ (ubiquinol-cytochrome c reductase complex III subunit VII)
- ATP1B3 (ATPase Na+/K+ transporting subunit beta 3)
- RFX7 (regulatory factor X7)
- NRG1 (neuregulin 1)
- HPCAL1 (hippocalcin like 1)
- EGR1 (early growth response 1)
- SIK3 (SIK family kinase 3)
- NALF1 (NALCN channel auxiliary factor 1)
- RPS29 (ribosomal protein S29)
- RPL23 (ribosomal protein L23)
- LIMCH1 (LIM and calponin homology domains 1)
- RPS15 (ribosomal protein S15)
- OLA1 (Obg like ATPase 1)
- IRS2 (insulin receptor substrate 2)
- RPL27A (ribosomal protein L27a)
- SLC7A5 (solute carrier family 7 member 5)
- RPL35A (ribosomal protein L35a)
- WTAP (WT1 associated protein)
- PPP4R3A (protein phosphatase 4 regulatory subunit 3A)
- TMEM263 (transmembrane protein 263)
- GALK2 (galactokinase 2)
- LCOR (ligand dependent nuclear receptor corepressor)
- RPS10 (ribosomal protein S10)
- SLMAP (sarcolemma associated protein)
- PDE3A (phosphodiesterase 3A)
- FRMD5 (FERM domain containing 5)
- RPL7A (ribosomal protein L7a)
- RPS27A (ribosomal protein S27a)
- CHCHD2 (coiled-coil-helix-coiled-coil-helix domain containing 2)
- EEF1G (eukaryotic translation elongation factor 1 gamma)
- UVRAG (UV radiation resistance associated)
- SMG7 (SMG7 nonsense mediated mRNA decay factor)
- EXOC1 (exocyst complex component 1)
- PNISR (PNN interacting serine and arginine rich protein)
- EEF1D (eukaryotic translation elongation factor 1 delta)
- MPP2 (MAGUK p55 scaffold protein 2)
- SEC61B (SEC61 translocon subunit beta)
- FAM168A (family with sequence similarity 168 member A)
- PDE10A (phosphodiesterase 10A)
- FLNB (filamin B)
- ZNF652 (zinc finger protein 652)
- BCL3 (BCL3 transcription coactivator)
- C2orf42 (chromosome 2 open reading frame 42)
- RPL37 (ribosomal protein L37)
- GNPDA1 (glucosamine-6-phosphate deaminase 1)
- GPX4 (glutathione peroxidase 4)
- UBE2R2 (ubiquitin conjugating enzyme E2 R2)
- HSPD1 (heat shock protein family D (Hsp60) member 1)
- RPL8 (ribosomal protein L8)
- RPL10A (ribosomal protein L10a)
- INTS6L (integrator complex subunit 6 like)
- TIPRL (TOR signaling pathway regulator)
- FYN (FYN proto-oncogene, Src family tyrosine kinase)
- ATXN3 (ataxin 3)
- BTN3A3 (butyrophilin subfamily 3 member A3)
- TENT4B (terminal nucleotidyltransferase 4B)
- CTSC (cathepsin C)
- DDX5 (DEAD-box helicase 5)
- KRT8 (keratin 8)
- ZFHX3 (zinc finger homeobox 3)
- RBM6 (RNA binding motif protein 6)
